Tolazamide-1500 mg/kg in CMC-Rat-Liver-5d
Rattus norvegicus, Enrichr library DrugMatrix

Set type: genes differentially expressed in rat or human cells and tissues after a compound
Resource: https://ntp.niehs.nih.gov/drugmatrix/

Up-regulated or higher (310):
A2m Aadat Abat Abhd17c Acaa1b Acaa2 Acat1 Acox2 Acsl3 Acsl4 Acss2 Acy1 Aifm1 Akr1a1 Akr1c14 Akr1d1 Akr7a3 Aldh6a1 Amfr Ammecr1l Anp32a Aox1 Apoa1 Apoa2 Apoe
Arg1 Atp5f1a Atp5f1c Atp5mc2 Atp5mc3 Atp5pb Atp5po Avpr1a Bckdhb Bkgd Bpnt1 Btf3 C18h18orf32 C1qbp Ca3 Calm2 Cavin3 Ccs Cd302 Cdv3l1 Cfap20 Chchd3 Chka Cidea Cisd1
Cks1b Cldn3 Cmbl Copa Cox5a Cox7b Cp Creg1 Cth Cxcl9 Cyb5a Cycs Cyp2c22 Cyp2c6 Cyp3a18 Cyp3a23-3a1 Cyp3a9 Cyp51 Dctpp1 Ddc Dhtkd1 Uox Dnpep Dpp4 Dstn
Dus1l Dusp3 Dynll2 Ebpl Echs1 Ednra Eef1b2 Ehhadh Eif2s1 Eif3g Emc3 Epcam Ephx1 Erlec1 Esd Etf1 Ethe1 Fads1 Fam120a Fam98a Fbxo9 Fmo3 Fmo5 G3bp2 Gbe1
Gc Gckr Gclc Glyatl2 Gramd1b Gsr Gstm1 Gsta3 Gstp1 Gstt3 Gtf2h5 Guk1 Hacl1 Hadh Hadhb Hibadh Hmgcr Hmgn1 Hnrnpk Hp Hprt1 Hrg Hsbp1 Hsd17b12 Hspa5 Hspb8
Hspe1 Immt Inmt Itgae Itpa Ivns1abp Klf9 Kmo Lage3 Lamp1 LOC120101643 LOC302085 Ltap1 Lurap1l Lyplal1 Mal2 Manba Maob Me1 Mgmt Mgst1 Mif Minpp1 Mrfap1 Mrpl16
Mrpl17 Mrpl53 Mrpl9 Mrps16 Mrps31 Mrps33 Mrps35 Mrps7 Mtpn Mvk Myh9 Myo1b Napa Ndufa10l1 Ndufa3 Ndufa5 Ndufb11 Ndufb5 Nedd4l Nek7 Nit1 Nme1 Nme2 Nop9 Nqo1
Ntmt1 Nudt4 Orm1 Otc P4hb Pacc1 Park7 Parp16 Pbld1 Pcbp1 Pcca Pccb Pfkfb1 Pgam1 Pgcka1 Pgk1 Pgrmc1 Phb2 Pitrm1 Plin3 Plpp2 Plpp5 Pmpca Pmvk Pnpla2
Pold4 Pon1 Ppa1 Prdx1 Prelid1 Prkar2a Psma1 Psma5 Psma6 Psmb10 Psmb3 Psmb7 Psmb9 Psmc1 Psmd5 Psme1 Psme2 Ptcd3 Pxmp4 Pyroxd2 Rab11a Rab5if Ran Rbbp7 Rbis
Rcl1 Reep6 Retreg1 Rexo2 RGD1563521 RGD1564906 RGD1565157 Rpl10a Rpl23 Rpl6 Rps17 Rps19 Rps20 Rps3a Rps6 Rps8 Rpsa S100a16 Sdf2l1 Sdhb Sdhd Sds Sec11a Sec11c Sec22b
Secisbp2l Selenbp1 Selenof Selenop Serp1 Sertad1 Slc22a18 Slc25a10 Snw1 Snx3 Snx5 Sod1 Sod2 Spc24 Sqor Srxn1 Stap2 Stmn1 Suclg1 Sypl1 Taldo1 Tceal8 Tcp1 Timcc Tm4sf4
Tmed2 Tmed9 Tmem183a Tmem205 Tmem97 Tmt1a Tnfrsf12a Tnfsf12 Tpcn1 Tprg1l Tram1 Trap1 Ttn Tubb4b Txn1 Ube2b Ube2g2 Ube2z Ubl3 Ugdh Ugp2 UGT1A6 Ugt2b15 Uqcrc2 Usp5
Vangl1 Vdac2 Vdac3 Wdr83os Wfdc2 Ywhah Zc3h15-ps3 Zfand6 Zfp260

Down-regulated or lower (290):
Sult2a1 Adra2b Abcc6 Tst Dapk1 Nfe2l2 Srd5a1 Acta2 Insig2 Upb1 Adipor2 Fetub Tacr1 Abtb2 Dexi Ssna1 Cyp2a2 Vtn Atf3 Oaf Mdh2 Macroh2a1 C1qb Prodh1 Igfbp3
C4bpb Nr1h4 Ghdc Adora3 Bzw1 Pts Fgb Cdo1 Ldha Smad5 Vps51 Kank1 Spp2 Gadd45a Fabp1 Rps11 Aldh3a2 Acp2 Herpud1 Ctsc Isca2 Alb Lrp1 Bola1 Prph
Lyve1 Map2k5 Stat2 Zfp36l1 Itih3 Cd74 Grhpr Cfi Ces1c Hspa8 Phlda3 Zfhx4 Banf1 Abhd14b Rpl32 Med1 Fasn Sult1a1 Cyp1a2 Pecr Serping1 Glod5 Gck G0s2 Ldhal1
Pemt Mrps5 Chst10 Bri3 Thada Diaph1 Depp1 Gucy1b2 Cideb Xylb Abcb11 Hsd3b7 Azgp1 Fmo1 Pnrc1 Rnase4 Sigmar1 Apoc1 Id2 Tmem50a Tat Popdc2 Apcs Gchfr Clec4f
Grn Sar1b Sdf4 Hmga2 Ccl6 Zfp36 Cyp2e1 Fos Marchf6 Mmp2 Mpc1 Coq10a Baat Plg Araf Snrnp25 Slc19a2 Plpp3 Nipsnap1 Lamp2 Mag Slc38a2 Rdh7 Cxcl12 Csrp1
Mgat3 Ei24 Nptxr Macrod1 C13h1orf115 Col18a1 Mtarc1 Rpl10 Kctd6 Amacr Sert1 Ndel1 Ang Swi5 Serpina3m Lman1 Pdia4 H1f0 Lamtor1 As3mt Klf6 Slc10a1 Dnase1l3 Tagln2 Lipc
Glul Tmem256 Alas2 Plbd2 Fth1 Cyp4f6 Vegfa Canx Enpep Eif5 Masp2 Pc Serpina3c Akap4 Cpn1 Glmp Asic3 C1qc Tmem150a Dcxr Psmc5 SULT1C1 Comt Hand1 Jchain
Notch2 Atp5mf Slco2b1 Bmp1 Scn4a Serpina3n Arap1 Slpi Pabir1 Shmt2 Nlgn2 Id3 Klkb1 Dusp2 G6pc1 Ctdsp1 Acsl1 Stac3 Serpind1 Tpt1 Ndufv2 Use1 Tmbim6 Cyp2c11 Slc34a2
Rps15 Mfsd2a Btg2 Fabp7 Sdc2 Sparc Gjb1 C4bpa F10 C9 Jun Proc Slc25a30 Agt Cpt1a Gsta2 Inhbe Pklr Prdx4 Pck1 Fbp1 Adi1 Apoa5 Dio1 Asgr2
Prpsap2 Slc22a7 Slc25a25 Kcna2 Cdh17 Cisd3 Slc27a2 Bach1 Adamts1 Mgat4b Lcat Osgin1 Mat1a Ibsp C1qa Pgap6 Mrpl15 Tsc22d1 Pnp Capn15 Pttg1ip Ypel3 Mtarc2 Larp4b Alad
Asgr1 Gnmt Dpyd Papss2 Mbl1 Carhsp1 Rfc1 Psmb4 Serpini2 Rpl39 Fads2 Faap24 Acadm Adtrp Kynu Nt5e Stard10 Ephx2 Hal Sult1e1 Nfib Dusp7 Fcgrt Dab2ip Retsat
Khk Hao2 Dpys Itih4 Rb1 Cept1 Acly Dgat2 Nrep Prkd3 Slc6a13 Fcna Tmed7 Agpat2 Mst1
